Organism: Homo sapiens
Source: Harmonizome dataset Tahoe Therapeutics Tahoe 100M Perturbation Atlas
Set type: drug perturbation
Association: gene-drug perturbation associations by differential expression of gene following drug perturbation
Measurement: gene expression by RNA-seq

Increased expression (100):
SMAD3, LMO7, TNFRSF21, CTBP2, CYP3A5, ERRFI1, INTS6, PDLIM5, TJP1, ABTB2, NTN4, SLC2A1, HIVEP2, ARHGAP32, ZSWIM6, EXT1, UTRN, GCNT3, GAREM1, PRR5L, NCEH1, MYH14, CTNNA1, CCNYL1, PITPNC1,
PLK2, VCL, ATXN1, HSD17B2, FAT1, KRT20, ADARB1, DPP4, VMP1, POF1B, DST, PDZD8, HIVEP1, STK24, IGF2BP2, MYEOV, LURAP1L, FNDC3B, EGFR, ARHGAP29, SGMS2, EPS8L1, NEDD4L, BCL2L1, NFAT5,
SNTB1, WLS, DUSP16, FHL2, ITPRID2, ERN1, POTEF, KLF3, PDE10A, SPRED2, PTPRK, ADGRG6, KLF12, FOSB, OSBPL10, ATXN7L1, ANXA11, NCOR2, TUFT1, PPL, SLC38A2, LRCH1, PDE4D, AKAP13, HOMER1,
ETV6, TCF7L2, FTH1, MYH9, MYO1E, MYOF, MYO10, BAIAP2L1, DIP2B, AREG, TBC1D8, MLLT3, SAMD4A, TLE4, ARHGAP23, PGCKA1, NEBL, ACVR1, SLC7A11, ST3GAL1, ROCK2, EEPD1, ITPR2, SHB, CCSER1

Decreased expression (100):
- TPT1 (tumor protein, translationally-controlled 1)
- PTMA (prothymosin alpha)
- HSP90B1 (heat shock protein 90 beta family member 1)
- FTL (ferritin light chain)
- HSPA5 (heat shock protein family A (Hsp70) member 5)
- RPLP1 (ribosomal protein lateral stalk subunit P1)
- PABPC1 (poly(A) binding protein cytoplasmic 1)
- RPS6 (ribosomal protein S6)
- NDRG1 (N-myc downstream regulated 1)
- RAD21 (RAD21 cohesin complex component)
- GAPDH (glyceraldehyde-3-phosphate dehydrogenase)
- GOLGA4 (golgin A4)
- GFPT1 (glutamine--fructose-6-phosphate transaminase 1)
- TMSB10 (thymosin beta 10)
- RPS24 (ribosomal protein S24)
- RPS19 (ribosomal protein S19)
- RPL34 (ribosomal protein L34)
- P4HA1 (prolyl 4-hydroxylase subunit alpha 1)
- ITPKC (inositol-trisphosphate 3-kinase C)
- RPS3 (ribosomal protein S3)
- NAMPT (nicotinamide phosphoribosyltransferase)
- S100A6 (S100 calcium binding protein A6)
- PDIA3 (protein disulfide isomerase family A member 3)
- PTK2 (protein tyrosine kinase 2)
- B2M (beta-2-microglobulin)
- RPL35A (ribosomal protein L35a)
- RPS8 (ribosomal protein S8)
- RPL12 (ribosomal protein L12)
- GARS1 (glycyl-tRNA synthetase 1)
- ZNF292 (zinc finger protein 292)
- KDM3A (lysine demethylase 3A)
- CANX (calnexin)
- EIF1 (eukaryotic translation initiation factor 1)
- AKAP9 (A-kinase anchoring protein 9)
- AHNAK (AHNAK nucleoprotein)
- TNFRSF10B (TNF receptor superfamily member 10b)
- RPLP0 (ribosomal protein lateral stalk subunit P0)
- KMT2C (lysine methyltransferase 2C)
- RPLP2 (ribosomal protein lateral stalk subunit P2)
- RPL27A (ribosomal protein L27a)
- TXNRD1 (thioredoxin reductase 1)
- HSP90AB1 (heat shock protein 90 alpha family class B member 1)
- MKI67 (marker of proliferation Ki-67)
- TAF1D (TATA-box binding protein associated factor, RNA polymerase I subunit D)
- RPL23 (ribosomal protein L23)
- GCC2 (GRIP and coiled-coil domain containing 2)
- PARP4 (poly(ADP-ribose) polymerase family member 4)
- LYZ (lysozyme)
- RPL26 (ribosomal protein L26)
- NECTIN2 (nectin cell adhesion molecule 2)
- ANKRD12 (ankyrin repeat domain 12)
- PAN3 (poly(A) specific ribonuclease subunit PAN3)
- MORF4L2 (mortality factor 4 like 2)
- ACTG1 (actin gamma 1)
- LOC102724023 (glutamine amidotransferase class 1 domain containing 3B)
- RPS13 (ribosomal protein S13)
- RPS16 (ribosomal protein S16)
- SAMD12 (sterile alpha motif domain containing 12)
- ATP1B1 (ATPase Na+/K+ transporting subunit beta 1)
- JUN (Jun proto-oncogene, AP-1 transcription factor subunit)
- PRRC2C (proline rich coiled-coil 2C)
- RPS12 (ribosomal protein S12)
- RPS21 (ribosomal protein S21)
- ANXA2 (annexin A2)
- EPCAM (epithelial cell adhesion molecule)
- PLAUR (plasminogen activator, urokinase receptor)
- RPL13A (ribosomal protein L13a)
- BIRC6 (baculoviral IAP repeat containing 6)
- DIAPH2 (diaphanous related formin 2)
- SBF2 (SET binding factor 2)
- ARL6IP1 (ARL6 interacting reticulophagy regulator 1)
- SCD (stearoyl-CoA desaturase)
- RRBP1 (ribosome binding protein 1)
- LDHA (lactate dehydrogenase A)
- GNAS (GNAS complex locus)
- PGK1 (phosphoglycerate kinase 1)
- EIF3H (eukaryotic translation initiation factor 3 subunit H)
- JMJD1C (jumonji domain containing 1C)
- RPS27A (ribosomal protein S27a)
- NF1 (neurofibromin 1)
- RPL11 (ribosomal protein L11)
- MAP3K2 (mitogen-activated protein kinase kinase kinase 2)
- KPNB1 (karyopherin subunit beta 1)
- FBXO32 (F-box protein 32)
- KIF5B (kinesin family member 5B)
- TAX1BP1 (Tax1 binding protein 1)
- HDLBP (high density lipoprotein binding protein)
- PNISR (PNN interacting serine and arginine rich protein)
- HNRNPA2B1 (heterogeneous nuclear ribonucleoprotein A2/B1)
- NPM1 (nucleophosmin 1)
- HSPD1 (heat shock protein family D (Hsp60) member 1)
- RPL4 (ribosomal protein L4)
- RPL37 (ribosomal protein L37)
- TAF15 (TATA-box binding protein associated factor 15)
- CALU (calumenin)
- ZMYM2 (zinc finger MYM-type containing 2)
- UBE2D3 (ubiquitin conjugating enzyme E2 D3)
- ENO1 (enolase 1)
- MAL2 (mal, T cell differentiation protein 2)
- LMNA (lamin A/C)

Gene set: Lumateperone (tosylate)_HT-29
Lumateperone (tosylate) perturbation in HT-29 cell line (Tahoe Therapeutics)
